# Tracing Networks Traits Tenet GSE78913 2

Organism: Homo sapiens
Source: Enrichr library RNAseq Automatic GEO Signatures Human
Set type: genes differentially expressed between conditions of a GEO RNA-seq study

Up-regulated or higher (250):
MT-CO2, ABR, TOMM6, RASSF5, RASA2, COL6A1, ZFYVE26, CFAP251, MFAP3L, ENPP5, TPH2, UBAP2, ITSN1, CGN, ZCCHC24, MT-CO1, SMARCC2, MYH10, KMT2E, TNRC6A, JARID2, UBE2L3, SYNE2, UBE2D4, CREBBP,
MIDN, RPL17-C18orf32, LAMC1, TAF4, EFNA3, SECISBP2L, CCNE2, RBM24, GATAD2A, KMT2A, DDI2, TCF7L2, ARHGAP21, INPP5A, CEP350, MT-ATP6, FSCN1, ACVR2B, ZNF689, ZBTB34, NDUFA7, ATOSB, GREB1L, DAZAP2, CH507-42P11.8,
RP11-467L19.11, KAT7, MIA3, DUSP7, KDM6A, LATS2, CPEB3, DCP1A, ASTN2, ZMIZ1, ZNFX1, TNRC6B, MYB, DICER1, NOL4L, ZIC2, DIP2B, S1PR3, MAP3K1, LMLN, NPC1, PTPRU, CLU, POM121C, HIPK3,
SLC27A2, ID1, ATXN2, CNOT1, CCND1, ZNF644, ARL2BP, SLC7A6, LCOR, ZNF91, RP11-231C14.4, NAV1, LRBA, CAPRIN2, TGIF2, SMG7, AC023283.1, MOSPD2, ADRA2A, AGO4, NPIPB5, BAHCC1, MT-CYB, GAGE1, MVB12B,
ST3GAL1, XKR8, ZBTB20, PRDM2, LARGE2, RIPOR1, GAN, ERO1A, RP11-1281K21.1, ATF7, PRTG, JMJD1C, ZER1, SLTM, NCOR1, BAZ1A, TEX15, NUP214, HECTD2, INMT-MINDY4, PNN, KCNC3, FNIP1, TNFAIP1, REV3L,
ZNF532, CHD7, GATAD2B, ST7, ZYX, MT-ND4L, CHIC1, TPP1, MT-ND4, ZDHHC9, KIF13A, WBP11, STK38, RREB1, ZNF280B, NEDD4L, MMP16, ZIC5, FAM222B, ATP6V0C, BMPR2, HOXC13, PDPK2P, TLE1, PRMT2IP,
TTC28, EIF1AD, LUZP1, ABL2, CNNM1, CALR, NCOA6, GATA6, SH3D19, RPL28, SH3PXD2A, SFMBT1, AGO2, ABT1, MCTP2, BDP1, IGF1R, TRAPPC14, GUCY1A1, ZFHX3, CYTH3, CHD2, GATA2, NDST2, SLC4A1,
SNED1, ZC3HAV1L, ARID1A, RP11-274B21.1, ANKRD29, RP11-475I24.9, IL15, MT-CO3, PPM1H, ZFHX4, NEK6, COX10, ERC1, BAZ2A, SSH2, USP54, RIC1, PRR12, PAX1, BCL9, KLK4, AP000295.9, GPATCH8, FURIN, SPECC1L,
POM121, PLEKHH1, ARHGAP8, GPER1, ZNF398, ARID2, LAMA3, BRWD1, PRRC2C, BCL6, GIGYF1, ZBTB4, ZNF614, CASP2, GOLGA1, RSF1, CALCOCO2, METTL1, GTF2IP1, POLR2J4, PPP1R12A, EXPH5, EPDR1, CNOT4, TET2,
CTC1, TTYH2, RBM22, TP53INP1, ANK3, PLAGL2, FN1, ZNF827, ZBTB5, SLC4A4, HMGA1, SEC24B, ATOSA, ANKRD52, ARID3A, ZNF618, ADD3, MT-ND5, SNIP1, SLC22A23, SPTAN1, TMEM245, PSKH1, CLDN11, ITSN2

Down-regulated or lower (250):
ABCB11, ABCC1, ABHD8, AC011330.5, ADAM7, ADAT1, ADH5, AGK, AGPAT5, ALG14, AP1S2, AP2S1, ARSG, ATE1, ATG4B, ATP6V1D, BAMBI, BANF1, BCL2L2, BRD8, BTG1, C12orf43, C18orf32, C21orf91, C6orf62,
C6orf89, C8orf33, C9orf72, CA12, CACUL1, CAMKK2, CBFB, CBLN2, CCDC117, CCDC152, CCND3, CHMP2B, CHRNA2, CHTF8, CMTM6, CNOT12, CORO1C, CRY1, CSGALNACT2, CSNK1A1, CTC-454I21.3, CTDNEP1, DCAF6, DCPH1, DDA1,
DDC, DDR1, DEGS1, DEPDC1, DHX33, DLX1, DNAJC10, DNAJC22, DPY19L4, EAF2, EDEM1, EIF2AK3, EIF4EBP2, ELP5, EPAS1, ETV3, EXTL3, FAM219A, FAM91A1, FAR1, FBXL17, FBXL3, FBXW4, FGFR3, FIGNL1,
FXN, GASK1B, GCLM, GCNT1, GFPT1, GLS, GMCL1, GNB4, GOLT1B, GSR, GTF2H2C_2, GUCY1A2, HLCS, HMGN4, HNRNPA1, HSPA13, ICMT, IDH1, IFRD1, IFT80, IRAK1, JAG1, JOSD1, KATNAL1, KIF1C,
KLHDC3, KLHL2, KLHL36, LBR, LCP1, LMNB2, LRP12, LYSET, MAF, MAT2B, MIB1, MKX, MLLT6, MME, MPZL1, MRPL9, MTBP, MTCH2, MTHFD2, MTLN, MTMR9, MTPN, MZT1, NCAPD2, NCS1,
NDUFAF4, NET1, NF2, NFATC2IP, NIBAN1, NKX3-1, NRAS, NRBP1, NUCKS1, NUDT21, ORC6, ORMDL3, OSBP, OSTC, PABIR2, PAK2, PCDH20, PCNP, PCNX1, PCSK7, PDLIM5, PDSS2, PFKFB3, PIGK, PIP4K2A,
PIP4P2, PLPPR2, POLR3F, PPP1R37, PRKAA1, PROM2, PRPSAP2, PTGES3, PURA, PURB, RACGAP1, RAP1GAP2, RASSF3, RBFOX2, RDM1, RECQL, REEP5, REPS2, RFFL, RHOU, RMI2, RP11-326A19.5, RP11-382M14.1, RP4-583P15.15, RPIA,
RPL7L1, RRAS2, RRM2, RUNX1, SDC4, SEC61A1, SELENOP, SERINC5, SETD9, SGPP1, SIKE1, SKP2, SLBP, SLC20A1, SLC25A15, SLC25A22, SLC25A33, SLC35A3, SLC35A5, SLC39A1, SLC41A1, SLC45A3, SLC7A11, SLC9D1, SMARCD2,
SMIM14, SMIM7, SNRNP200, SORD2P, SORL1, SPRING1, SRD5A1, SRSF8, SSR3, ST3GAL4, STK39, STK40, SYBU, TACC3, TBL1X, TBPL1, TEF, TIMP2, TLNRD1, TMEM38B, TMEM39A, TMEM47, TMEM87B, TMTC2, TMX3,
TNFAIP8, TNFRSF19, TNIP2, TNPO3, TOMM5, TRAF4, TRIM16, TRIM16L, TRIM56, TRIOBP, TRIQK, TRPM8, TSPAN14, TYMS, UBE2K, UBR7, UGDH, UTP6, WWTR1, XPO1, XXBAC-BCX105D18.9, YIPF1, YIPF6, YWHAQ, ZWINT

Study: GSE78913
